CPC001 HA1E 6H-ikk 16-10.0
Homo sapiens, Enrichr library LINCS L1000 Chem Pert

Set type: genes differentially expressed after treatment with a drug or compound
Resource: https://clue.io/

Up-regulated or higher (147):
IL16, ARID1A, TLL2, IFT81, PIP4K2A, WFDC8, COPS7A, IDH3A, LYST, AMDHD2, HUNK, ULK2, ALDH3A1, RPAIN, TMT1A, CA4, L1CAM, TCP10L3, RNF19B, ZKSCAN4, KAT8, ARHGAP35, HUS1, IGHM, HACD3,
GLRX, CCR9, TRIM13, CRLF3, APOA1, P2RY2, POLR2I, H2BC4, DDB1, HACL2, NTRK2, CDC14B, HIPK3, RGS10, KERA, POU4F2, SLC26A1, IKZF1, TAX1BP1, ADAMTS7, CD44, CALU, HLA-DRA, CCL25, CLIP1,
ITGB3, ARFGAP1, PRKX, RPL28, CCND2, EDA, ENPP1, WSB1, MROH9, LAP3, NRP1, EPHX2, GPR107, DR1, ZNF174, HMGA2, FAIM, ARHGAP33, ZNF148, MAP4K5, SYNRG, NPM1, HNF4G, NQO2, DSN1,
CADM4, DCAF11, APMAP, CACNA1I, MRPL24, PTPRC, TCF12, DICER1, RAD50, GYS1, DTNA, AQP1, ATP1B2, EN1, ARSD, HSPB6, ALG8, ATP13A1, GFAP, PLCE1, IPO7, CD81, DRD3, NRXN2, HDAC6,
PGRMC1, NRTN, NCR1, NOTCH1, PNP, DCAF6, EI24, ALOX5AP, SULT1E1, TNK2, RBCK1, NABP1, DRD1, BATF, APOOL, TAF1A, PRPF18, CHGA, UTP14A, INTS9, HAVCR1, OPRM1, SMYD3, OGT, PNOC,
P2RY14, GABRB3, HEMK1, PREPL, LAMB4, ARMH3, TBC1D1, ATP2B3, MAPRE3, SYTL2, AFF1, HSPG2, NOP14-AS1, TAPBPL, ADRA1A, YRDC, TP53BP1, AURKA, ITPR1, PPP1CA, ADAP1, IGFBP1

Down-regulated or lower (129):
- ADCY3 (adenylate cyclase 3)
- CDHR1 (cadherin related family member 1)
- ESYT1 (extended synaptotagmin 1)
- RALA (RAS like proto-oncogene A)
- APPBP2 (amyloid beta precursor protein binding protein 2)
- ARHGAP32 (Rho GTPase activating protein 32)
- CHL1 (cell adhesion molecule L1 like)
- FOLR3 (folate receptor gamma)
- DDR1 (discoidin domain receptor tyrosine kinase 1)
- ACSL5 (acyl-CoA synthetase long chain family member 5)
- CDH22 (cadherin 22)
- CPS1 (carbamoyl-phosphate synthase 1)
- DOCK6 (dedicator of cytokinesis 6)
- GRIK2 (glutamate ionotropic receptor kainate type subunit 2)
- PUF60 (poly(U) binding splicing factor 60)
- ARPC4 (actin related protein 2/3 complex subunit 4)
- EXOSC2 (exosome component 2)
- BRD4 (bromodomain containing 4)
- ETFB (electron transfer flavoprotein subunit beta)
- PIK3R4 (phosphoinositide-3-kinase regulatory subunit 4)
- ARHGAP1 (Rho GTPase activating protein 1)
- CREM (cAMP responsive element modulator)
- CD46 (CD46 molecule)
- ADAMTS2 (ADAM metallopeptidase with thrombospondin type 1 motif 2)
- TFDP1 (transcription factor Dp-1)
- CADM4 (cell adhesion molecule 4)
- EIF5A (eukaryotic translation initiation factor 5A)
- SORBS3 (sorbin and SH3 domain containing 3)
- TMCO1 (transmembrane and coiled-coil domains 1)
- CYP2A7 (cytochrome P450 family 2 subfamily A member 7)
- CDC14B (cell division cycle 14B)
- GOLGA7 (golgin A7)
- VPS26C (VPS26 endosomal protein sorting factor C)
- CRHR1 (corticotropin releasing hormone receptor 1)
- PREPL (prolyl endopeptidase like)
- IL1B (interleukin 1 beta)
- EDN1 (endothelin 1)
- KAT7 (lysine acetyltransferase 7)
- CROCC (ciliary rootlet coiled-coil, rootletin)
- CCPG1 (cell cycle progression 1)
- CSPG5 (chondroitin sulfate proteoglycan 5)
- KIF15 (kinesin family member 15)
- RAB21 (RAB21, member RAS oncogene family)
- DCHS1 (dachsous cadherin-related 1)
- SQOR (sulfide quinone oxidoreductase)
- CHD4 (chromodomain helicase DNA binding protein 4)
- TWF2 (twinfilin actin binding protein 2)
- GYG2 (glycogenin 2)
- FRMD8 (FERM domain containing 8)
- SINHCAF (SIN3-HDAC complex associated factor)
- DYNLL1 (dynein light chain LC8-type 1)
- CDH17 (cadherin 17)
- COL1A1 (collagen type I alpha 1 chain)
- RAB31 (RAB31, member RAS oncogene family)
- ESRRG (estrogen related receptor gamma)
- CSH1 (chorionic somatomammotropin hormone 1)
- ERLIN1 (ER lipid raft associated 1)
- FEV (FEV transcription factor, ETS family member)
- DNAJA3 (DnaJ heat shock protein family (Hsp40) member A3)
- ADAM28 (ADAM metallopeptidase domain 28)
- BID (BH3 interacting domain death agonist)
- UBE3C (ubiquitin protein ligase E3C)
- ANG (angiogenin)
- EHD3 (EH domain containing 3)
- RHEB (Ras homolog, mTORC1 binding)
- F10 (coagulation factor X)
- FOXD2 (forkhead box D2)
- VPS28 (VPS28 subunit of ESCRT-I)
- ACTB (actin beta)
- LCOR (ligand dependent nuclear receptor corepressor)
- EVA1B (eva-1 homolog B)
- CALCB (calcitonin related polypeptide beta)
- BBIP1 (BBSome interacting protein 1)
- XBP1 (X-box binding protein 1)
- GADD45GIP1 (GADD45G interacting protein 1)
- GATD3 (glutamine amidotransferase class 1 domain containing 3)
- CLEC4M (C-type lectin domain family 4 member M)
- TCEA2 (transcription elongation factor A2)
- CCDC28B (coiled-coil domain containing 28B)
- ACTL8 (actin like 8)
- FBXW7 (F-box and WD repeat domain containing 7)
- BLMH (bleomycin hydrolase)
- EGFR (epidermal growth factor receptor)
- DEXI (Dexi homolog)
- MUC1 (mucin 1, cell surface associated)
- C2 (complement C2)
- ETV6 (ETS variant transcription factor 6)
- CPNE6 (copine 6)
- GSDME (gasdermin E)
- CHRNB1 (cholinergic receptor nicotinic beta 1 subunit)
- DEPDC5 (DEP domain containing 5, GATOR1 subcomplex subunit)
- ARMC9 (armadillo repeat containing 9)
- EML4 (EMAP like 4)
- STAT5B (signal transducer and activator of transcription 5B)
- DIP2A (DIP2 acetate--CoA ligase A)
- ADCY2 (adenylate cyclase 2)
- ERN1 (endoplasmic reticulum to nucleus signaling 1)
- HBB (hemoglobin subunit beta)
- CPS1-IT1 (CPS1 intronic transcript 1)
- ARHGAP33 (Rho GTPase activating protein 33)
- EGR1 (early growth response 1)
- PRY (PTPN13 like Y-linked)
- EGR4 (early growth response 4)
- ATP6V1D (ATPase H+ transporting V1 subunit D)
- QTMAN (queuosine-tRNA mannosyltransferase)
- PPIE (peptidylprolyl isomerase E)
- ISL1 (ISL LIM homeobox 1)
- CSNK1G1 (casein kinase 1 gamma 1)
- KHDRBS3 (KH RNA binding domain containing, signal transduction associated 3)
- BABAM2 (BRISC and BRCA1 A complex member 2)
- CAST (calpastatin)
- PPARG (peroxisome proliferator activated receptor gamma)
- CAV1 (caveolin 1)
- ADK (adenosine kinase)
- FOXO4 (forkhead box O4)
- BCR (BCR activator of RhoGEF and GTPase)
- CDK1 (cyclin dependent kinase 1)
- BTNL3 (butyrophilin like 3)
- CRNN (cornulin)
- CEP83 (centrosomal protein 83)
- AICDA (activation induced cytidine deaminase)
- RFC5 (replication factor C subunit 5)
- CRCT1 (cysteine rich C-terminal 1)
- HLA-DMA (major histocompatibility complex, class II, DM alpha)
- CD1B (CD1b molecule)
- ARHGAP25 (Rho GTPase activating protein 25)
- AHSA1 (activator of HSP90 ATPase activity 1)
- CTBP2 (C-terminal binding protein 2)
- CLEC7A (C-type lectin domain containing 7A)
